Organism: Homo sapiens
Source: Enrichr library LINCS L1000 Chem Pert
Set type: genes differentially expressed after treatment with a drug or compound
Resource: https://clue.io/

Up-regulated or higher (69):
- ADK (adenosine kinase)
- AREG (amphiregulin)
- BEX3 (brain expressed X-linked 3)
- BEX4 (brain expressed X-linked 4)
- CCDC92 (coiled-coil domain containing 92)
- CCNG2 (cyclin G2)
- CD59 (CD59 molecule (CD59 blood group))
- CDK5RAP3 (CDK5 regulatory subunit associated protein 3)
- CDKN1C (cyclin dependent kinase inhibitor 1C)
- CEP15 (centrosomal protein 15)
- CHN1 (chimerin 1)
- CIRBP (cold inducible RNA binding protein)
- CRIP2 (cysteine rich protein 2)
- DDX17 (DEAD-box helicase 17)
- DHCR24 (24-dehydrocholesterol reductase)
- DNAJC6 (DnaJ heat shock protein family (Hsp40) member C6)
- EGR3 (early growth response 3)
- ELOVL5 (ELOVL fatty acid elongase 5)
- FABP4 (fatty acid binding protein 4)
- FADS1 (fatty acid desaturase 1)
- FKBP1B (FKBP prolyl isomerase 1B)
- FOLR1 (folate receptor alpha)
- G0S2 (G0/G1 switch 2)
- GABRP (gamma-aminobutyric acid type A receptor subunit pi)
- GDF15 (growth differentiation factor 15)
- GRN (granulin precursor)
- H2AC6 (H2A clustered histone 6)
- HBB (hemoglobin subunit beta)
- HDGFL3 (HDGF like 3)
- IGKV4-1 (immunoglobulin kappa variable 4-1)
- IRS2 (insulin receptor substrate 2)
- JAM3 (junctional adhesion molecule 3)
- LRBA (LPS responsive beige-like anchor protein)
- MAFF (MAF bZIP transcription factor F)
- MARCKS (myristoylated alanine rich protein kinase C substrate)
- MXRA7 (matrix remodeling associated 7)
- NAMPT (nicotinamide phosphoribosyltransferase)
- NEBL (nebulette)
- NTRK2 (neurotrophic receptor tyrosine kinase 2)
- PAN2 (poly(A) specific ribonuclease subunit PAN2)
- PCDH9 (protocadherin 9)
- PCK1 (phosphoenolpyruvate carboxykinase 1)
- PDLIM4 (PDZ and LIM domain 4)
- PDLIM5 (PDZ and LIM domain 5)
- PECAM1 (platelet and endothelial cell adhesion molecule 1)
- PEG10 (paternally expressed 10)
- PF4 (platelet factor 4)
- PKIA (cAMP-dependent protein kinase inhibitor alpha)
- PRKAR2B (protein kinase cAMP-dependent type II regulatory subunit beta)
- RAPGEF2 (Rap guanine nucleotide exchange factor 2)
- SCD (stearoyl-CoA desaturase)
- SCGB1D2 (secretoglobin family 1D member 2)
- SCGB2A2 (secretoglobin family 2A member 2)
- SEC14L1 (SEC14 like lipid binding 1)
- SELL (selectin L)
- SKAP2 (src kinase associated phosphoprotein 2)
- SLC25A14 (solute carrier family 25 member 14)
- SREBF1 (sterol regulatory element binding transcription factor 1)
- SRGN (serglycin)
- STXBP1 (syntaxin binding protein 1)
- TCEAL9 (transcription elongation factor A like 9)
- TFAP2A (transcription factor AP-2 alpha)
- TFAP2B (transcription factor AP-2 beta)
- TIAM1 (TIAM Rac1 associated GEF 1)
- TMSB15A (thymosin beta 15A)
- TNNT1 (troponin T1, slow skeletal type)
- UCHL1 (ubiquitin C-terminal hydrolase L1)
- VCL (vinculin)
- ZBTB18 (zinc finger and BTB domain containing 18)

Down-regulated or lower (54):
- PMM2 (phosphomannomutase 2)
- ADA (adenosine deaminase)
- NIT1 (nitrilase 1)
- ISG15 (ISG15 ubiquitin like modifier)
- PSMB8 (proteasome 20S subunit beta 8)
- LPAR6 (lysophosphatidic acid receptor 6)
- CRYZ (crystallin zeta)
- ABCC6 (ATP binding cassette subfamily C member 6)
- BMP2 (bone morphogenetic protein 2)
- FASTKD3 (FASTK mitochondrial RNA regulator 3)
- SHB (SH2 domain containing adaptor protein B)
- ZHX2 (zinc fingers and homeoboxes 2)
- ZNF292 (zinc finger protein 292)
- TGFBR3 (transforming growth factor beta receptor 3)
- MN1 (MN1 proto-oncogene, transcriptional regulator)
- GBP1 (guanylate binding protein 1)
- SMARCC1 (SWI/SNF related BAF chromatin remodeling complex subunit C1)
- PTHLH (parathyroid hormone like hormone)
- RUNX1 (RUNX family transcription factor 1)
- IL1R2 (interleukin 1 receptor type 2)
- ARHGEF3 (Rho guanine nucleotide exchange factor 3)
- ID2 (inhibitor of DNA binding 2)
- TPSAB1 (tryptase alpha/beta 1)
- PLA2G2A (phospholipase A2 group IIA)
- KHDRBS3 (KH RNA binding domain containing, signal transduction associated 3)
- RRBP1 (ribosome binding protein 1)
- HAPLN1 (hyaluronan and proteoglycan link protein 1)
- CX3CR1 (C-X3-C motif chemokine receptor 1)
- LPCAT1 (lysophosphatidylcholine acyltransferase 1)
- CADM1 (cell adhesion molecule 1)
- IGFBP3 (insulin like growth factor binding protein 3)
- HOPX (HOP homeobox)
- DENND1B (DENN domain containing 1B)
- MX1 (MX dynamin like GTPase 1)
- RIPK4 (receptor interacting serine/threonine kinase 4)
- CDC42 (cell division cycle 42)
- OLFM4 (olfactomedin 4)
- MSMB (microseminoprotein beta)
- CA12 (carbonic anhydrase 12)
- SPINK1 (serine peptidase inhibitor Kazal type 1)
- BAX (BCL2 associated X, apoptosis regulator)
- S100A4 (S100 calcium binding protein A4)
- PPP2R5E (protein phosphatase 2 regulatory subunit B'epsilon)
- BPIFA1 (BPI fold containing family A member 1)
- NDUFS6 (NADH:ubiquinone oxidoreductase subunit S6)
- ITIH5 (inter-alpha-trypsin inhibitor heavy chain 5)
- MFAP4 (microfibril associated protein 4)
- LCN2 (lipocalin 2)
- MYH11 (myosin heavy chain 11)
- GATA6 (GATA binding protein 6)
- MKNK1 (MAPK interacting serine/threonine kinase 1)
- CLEC2B (C-type lectin domain family 2 member B)
- LUM (lumican)
- SORL1 (sortilin related receptor 1)

Set: LJP008 PC3 24H-PFI-1-0.37
